Organism: Rattus norvegicus
Source: Enrichr library TG GATES 2020
Set type: genes differentially expressed in rat or human cells and tissues after a compound
Resource: https://toxico.nibiohn.go.jp/english/

Genes (86):
2610008E11Rikl, Abcc8, Abcc9, Acp3, Adgrg2, Adgrv1, Adora2b, Akr7a3, Aldh1a1, Aldh1a7, Amacr, Anxa7, App, Atp8a1, Atp8b4, Bco1, Cd14, Cidea, Col4a5, Crem, Cryl1, Csrp1, Cyfip2, Cyp1a1, Cyp2d4,
Cyp3a23-3a1, Cyp4a1, Cyp7a1, Cyp8b1, Eepd1, Efna5, Ephx1, Ero1b, Exosc3, Fabp4, Fbxo27, Fer1l5, G6pc2, Gsr, Gsta3, Gstm3, Gstm4, Gstt3, Hook3, Hpse, Igf2bp3, Impa2, Ldhb, Lgsn, LOC134484068,
Lpl, Mad2l1, Meox2, Mgst2, Mnd1, Mrps33, NAT8F6, Nipal2, Nqo1, Olr59, Osbpl3, Papss2, Pbsn, Pdgfrb, Phlda3, Pklr, Prodh1, Ripply1, S100a4, Serpina5, Siglecf, Slc13a5, Slc17a4, Slc25a15, Slc6a6,
Slco1a4, Slco1a6, Spin2b, Sri, Thrsp, Tomt, Ugt2a1, Ugt2b1, Ugt2b34l1, Zdhhc2, Zwint

Gene set: 8d carbamazepine
